Organism: Homo sapiens
Source: Harmonizome dataset LINCS L1000 CMAP Chemical Perturbation Consensus Signatures
Set type: small molecule perturbation
Association: gene-small molecule associations by differential expression of gene following small molecule perturbation
Measurement: gene expression by L1000 assay

Increased expression (33):
TGFB3, MN1, AXIN1, BGN, PACS2, CYP3A5, MAPKBP1, ELN, ZNF423, ECE2, HPSE, JRKL, EXPH5, YPEL1, ARAP2, PRUNE2, SPOP, LDB1, HACD1, LAMP5, NBL1, TEAD3, COLQ, SUZ12, MSL2,
LRRC36, RUSF1, SRC, CCDC30, TUFM, TERF1, GRSF1, CACNA2D2

Decreased expression (46):
SPDEF, CLDN8, LINC00623, CPED1, LALBA, CDC42, ADM, BTF3P11, IMPACT, SYNGR3, GDI2, CRH, MAT2A, NAALADL1, ZNF528, GABRP, NDRG2, FSHR, SOX1, GALNT8, EPHA3, IL12RB1, NACA, PLSCR3, CCT4,
HCRT, FAM131B, CRABP1, TXNIP, TRPC2, EPB41L5, EIF4A1, TLR8, CDK3, SCGB2A2, BAZ1A, HGD, CRYAA, ENO1, DCUN1D4, ANXA6, SLC5A5, ALDOA, SUV39H1, CTPS2, ARF6

Gene list: BRD-K31575862
